Organism: Homo sapiens
Source: Harmonizome dataset Tahoe Therapeutics Tahoe 100M Perturbation Atlas
Set type: drug perturbation
Association: gene-drug perturbation associations by differential expression of gene following drug perturbation
Measurement: gene expression by RNA-seq

Increased expression (100):
TRIO, CXCL8, ASPH, SQSTM1, RND3, MAP1B, DST, NLRP1, KIF1B, SQLE, MYH9, TUSC3, TNKS, ANXA1, TM4SF1, CTSB, TOP2A, TXNRD1, NAV2, BNIP3L, DYNC1H1, SNX29, FAM219A, GBE1, TMED9,
PSMD14, PSME4, TAPBP, VMP1, CENPF, DLGAP3, SPTBN1, SEC61A1, TLN1, HNRNPA2B1, PSMD2, SLMAP, ARL6IP1, HIP1, RABGEF1, MKI67, MACF1, NPM1, CCDC80, HSP90B1, UBE4B, ANLN, CKAP5, NGLY1, SLC5A3,
ECPAS, SPAG9, BRD2, PSMD1, UBR2, TMF1, NFE2L1, CLU, UBR5, UBXN4, SBF2, BHLHE40, VCP, PSMA7, CLTC, KCNMA1, DCAF13, TBC1D22A, UBQLN1, FAM107B, CNBP, PFN2, HUWE1, KLF6, SLC7A11,
UBR3, MAP4, DIAPH3, ARRDC3, HDAC9, TPX2, SERINC1, PSMA5, GOLGB1, PJA2, UGDH, RB1CC1, DNAJC2, VPS53, MGST1, RAB1A, FNIP1, AP2B1, ZBTB38, DYNC1I1, ELMO1, NSD3, TAX1BP1, ST3GAL6, HECW1

Decreased expression (100):
- FN1 (fibronectin 1)
- COL1A1 (collagen type I alpha 1 chain)
- VIM (vimentin)
- HSP90AA1 (heat shock protein 90 alpha family class A member 1)
- SPARC (secreted protein acidic and cysteine rich)
- PSD3 (pleckstrin and Sec7 domain containing 3)
- COL6A3 (collagen type VI alpha 3 chain)
- FNDC3B (fibronectin type III domain containing 3B)
- COL1A2 (collagen type I alpha 2 chain)
- UBC (ubiquitin C)
- SERPINE1 (serpin family E member 1)
- TMSB10 (thymosin beta 10)
- CD44 (CD44 molecule (IN blood group))
- VCAN (versican)
- DPYD (dihydropyrimidine dehydrogenase)
- GAPDH (glyceraldehyde-3-phosphate dehydrogenase)
- CDH13 (cadherin 13)
- LTBP1 (latent transforming growth factor beta binding protein 1)
- IGFBP3 (insulin like growth factor binding protein 3)
- HSPA1A (heat shock protein family A (Hsp70) member 1A)
- MT2A (metallothionein 2A)
- NALF1 (NALCN channel auxiliary factor 1)
- VEGFA (vascular endothelial growth factor A)
- TRPS1 (transcriptional repressor GATA binding 1)
- NRP1 (neuropilin 1)
- SEMA5A (semaphorin 5A)
- DPYSL3 (dihydropyrimidinase like 3)
- FTH1 (ferritin heavy chain 1)
- EEF2 (eukaryotic translation elongation factor 2)
- ENO1 (enolase 1)
- ALCAM (activated leukocyte cell adhesion molecule)
- HMGA2 (high mobility group AT-hook 2)
- PTK2 (protein tyrosine kinase 2)
- CADM1 (cell adhesion molecule 1)
- DCBLD2 (discoidin, CUB and LCCL domain containing 2)
- RBMS3 (RNA binding motif single stranded interacting protein 3)
- WWTR1 (WW domain containing transcription regulator 1)
- ECE1 (endothelin converting enzyme 1)
- PRELID2 (PRELI domain containing 2)
- EXT1 (exostosin glycosyltransferase 1)
- PKM (pyruvate kinase M1/2)
- PDE3A (phosphodiesterase 3A)
- TIMP3 (TIMP metallopeptidase inhibitor 3)
- HSPH1 (heat shock protein family H (Hsp110) member 1)
- CLIC4 (CLIC family member 4)
- IL6ST (interleukin 6 cytokine family signal transducer)
- ATP13A3 (ATPase 13A3)
- CALD1 (caldesmon 1)
- TPM1 (tropomyosin 1)
- HSP90AB1 (heat shock protein 90 alpha family class B member 1)
- RPS8 (ribosomal protein S8)
- NAV1 (neuron navigator 1)
- PAPPA (pappalysin 1)
- HSPB1 (heat shock protein family B (small) member 1)
- DNAJB1 (DnaJ heat shock protein family (Hsp40) member B1)
- GRB10 (growth factor receptor bound protein 10)
- GLIS3 (GLIS family zinc finger 3)
- PHLDA1 (pleckstrin homology like domain family A member 1)
- EDIL3 (EGF like and discoidin domains 3)
- RPL23 (ribosomal protein L23)
- MBNL1 (muscleblind like splicing regulator 1)
- ATXN1 (ataxin 1)
- PLOD2 (procollagen-lysine,2-oxoglutarate 5-dioxygenase 2)
- ANTXR2 (ANTXR cell adhesion molecule 2)
- SLC39A14 (solute carrier family 39 member 14)
- KLF7 (KLF transcription factor 7)
- ZFPM2 (zinc finger protein, FOG family member 2)
- MAGI2 (membrane associated guanylate kinase, WW and PDZ domain containing 2)
- IMMP2L (inner mitochondrial membrane peptidase subunit 2)
- MAML2 (mastermind like transcriptional coactivator 2)
- HSPA1B (heat shock protein family A (Hsp70) member 1B)
- POSTN (periostin)
- STAT1 (signal transducer and activator of transcription 1)
- COL5A1 (collagen type V alpha 1 chain)
- SERPINE2 (serpin family E member 2)
- RPL30 (ribosomal protein L30)
- NREP (neuronal regeneration related protein)
- OSMR (oncostatin M receptor)
- UBE2E2 (ubiquitin conjugating enzyme E2 E2)
- TIMP1 (TIMP metallopeptidase inhibitor 1)
- ACTG1 (actin gamma 1)
- NAMPT (nicotinamide phosphoribosyltransferase)
- POTEF (POTE ankyrin domain family member F)
- PDE4D (phosphodiesterase 4D)
- RPL35A (ribosomal protein L35a)
- ITGA2 (integrin subunit alpha 2)
- RPS20 (ribosomal protein S20)
- RPS12 (ribosomal protein S12)
- S100A9 (S100 calcium binding protein A9)
- PTMA (prothymosin alpha)
- TAGLN2 (transgelin 2)
- SPOCK1 (SPARC (osteonectin), cwcv and kazal like domains proteoglycan 1)
- VEGFC (vascular endothelial growth factor C)
- RPLP1 (ribosomal protein lateral stalk subunit P1)
- IL6 (interleukin 6)
- COL7A1 (collagen type VII alpha 1 chain)
- HMGA1 (high mobility group AT-hook 1)
- COL6A1 (collagen type VI alpha 1 chain)
- CYB5R3 (cytochrome b5 reductase 3)
- F3 (coagulation factor III, tissue factor)

Gene set: Ixazomib citrate_HS-578T
Ixazomib citrate perturbation in HS-578T cell line (Tahoe Therapeutics)
